Set: CPC012 HA1E 6H-vorinostat-10.0
Species: Homo sapiens
Database: Enrichr library LINCS L1000 Chem Pert
Set type: genes differentially expressed after treatment with a drug or compound
Resource: https://clue.io/

Up-regulated or higher (171):
AAK1, ABCA5, ABRAXAS2, ACADL, ACKR4, ACOX3, ADAMTS7, ADK, AHCYL2, AKAP1, AKR1C3, ALDOB, ALMS1, ANKRA2, AOX1, AP3S2, APMAP, ARHGAP28, ARHGAP35, ARID1A, ATF7IP, ATP6V0A2, ATP6V1F, AURKA, BAP1,
BNIP3, C10orf95, C2CD2L, C2orf72, C6orf120, C6orf47, CA12, CALCRL, CAPG, CAPRIN1, CASP5, CCDC144A, CCKBR, CCNA1, CCNC, CCT8L2, CD164, CD44, CD80, CD8B, CDC14B, CDK16, CELSR3, CHRNA3, CLCN7,
CLEC4A, CLPX, CMPK1, COBLL1, COCH, COL18A1, COL1A1, COMT, COPS7B, COPS8, COPZ2, CORO1A, CPNE3, CPNE6, CREBL2, CTNNA1, CTTN, CUL5, CYP2R1, DAG1, DAPK1, DCAF11, DCTN5, DHRS12, DIMT1,
DLEC1, DNAH3, DPT, DRD1, DSG2, EBP, EDA, EIF2D, ELK1, ELOC, EN1, ENDOU, ENPP1, ESRRA, F7, FASTKD5, FBXL12, FBXO9, FNDC4, FOSL2, FRMPD1, FRS2, FZD1, GADD45A, GALNT3,
GINS3, GNA15, GNAQ, GOLGA1, GORASP2, GRM1, GUCY1B1, GUCY1B2, HBS1L, HDGFL3, HES1, HLA-DRA, HSPH1, IFT74, IKBKE, ISOC1, ITSN1, KAT2B, KAT6B, KCND2, KIF18B, KIR3DL1, KLHL26, LEPR, MCOLN1,
MELK, MLLT11, MTERF3, NAXD, NFIB, NOLC1, NOTCH1, NPEPL1, NPHP4, NPY, NR0B1, NR0B2, NRXN2, OGDH, OPCML, P2RY2, PAGR1, PGM1, PKLR, PLS1, PPP1R14D, PRKCQ, PRNP, PROS1, PTPRC,
RADX, REEP4, RETREG2, RPA1, RREB1, SPAG7, SPEN, STK10, TACSTD2, TAF7L, TEDC2, TMEM230, TMEM97, TRIM2, UBE2C, VCAM1, WASHC3, WIPI1, ZNF586, ZNF862, ZNF91

Down-regulated or lower (104):
- CTRL (chymotrypsin like)
- OR10J1 (olfactory receptor family 10 subfamily J member 1)
- ATP9A (ATPase phospholipid transporting 9A)
- DMAC2L (distal membrane arm assembly component 2 like)
- ZNHIT6 (zinc finger HIT-type containing 6)
- GNPDA1 (glucosamine-6-phosphate deaminase 1)
- FAM50A (family with sequence similarity 50 member A)
- GABRR2 (gamma-aminobutyric acid type A receptor subunit rho2)
- PTPRF (protein tyrosine phosphatase receptor type F)
- KRT19P2 (keratin 19 pseudogene 2)
- CD28 (CD28 molecule)
- GORASP2 (golgi reassembly stacking protein 2)
- LYRM1 (LYR motif containing 1)
- APAF1 (apoptotic peptidase activating factor 1)
- TIMP3 (TIMP metallopeptidase inhibitor 3)
- BIN1 (bridging integrator 1)
- TAPBPL (TAP binding protein like)
- PPP1R13B (protein phosphatase 1 regulatory subunit 13B)
- CYP2A7P1 (cytochrome P450 family 2 subfamily A member 7 pseudogene 1)
- CYP1A1 (cytochrome P450 family 1 subfamily A member 1)
- CD52 (CD52 molecule)
- ARHGAP25 (Rho GTPase activating protein 25)
- ABHD2 (abhydrolase domain containing 2, acylglycerol lipase)
- CLPP (caseinolytic mitochondrial matrix peptidase proteolytic subunit)
- MCF2L (MCF.2 cell line derived transforming sequence like)
- KNG1 (kininogen 1)
- ZNF783 (zinc finger protein 783)
- PCM1 (pericentriolar material 1)
- CA3 (carbonic anhydrase 3)
- HRC (histidine rich calcium binding protein)
- TUBB6 (tubulin beta 6 class V)
- CSPG5 (chondroitin sulfate proteoglycan 5)
- IL13RA1 (interleukin 13 receptor subunit alpha 1)
- PHKG2 (phosphorylase kinase catalytic subunit gamma 2)
- ARL3 (ARF like GTPase 3)
- TMEM258 (transmembrane protein 258)
- PTPN1 (protein tyrosine phosphatase non-receptor type 1)
- ATP6V0E2 (ATPase H+ transporting V0 subunit e2)
- CDK5RAP3 (CDK5 regulatory subunit associated protein 3)
- RBM12B (RNA binding motif protein 12B)
- CYLD (CYLD lysine 63 deubiquitinase)
- HLA-DMA (major histocompatibility complex, class II, DM alpha)
- APOBEC3G (apolipoprotein B mRNA editing enzyme catalytic subunit 3G)
- ADM (adrenomedullin)
- DNAJC6 (DnaJ heat shock protein family (Hsp40) member C6)
- DDX3X (DEAD-box helicase 3 X-linked)
- GYS1 (glycogen synthase 1)
- AP1M2 (adaptor related protein complex 1 subunit mu 2)
- FBLN1 (fibulin 1)
- MAPKAPK2 (MAPK activated protein kinase 2)
- CEP43 (centrosomal protein 43)
- NOSIP (nitric oxide synthase interacting protein)
- MPP3 (MAGUK p55 scaffold protein 3)
- TMPRSS3 (transmembrane serine protease 3)
- LINC01565 (long independently transcribed non-coding RNA 1565)
- CLN3 (CLN3 lysosomal/endosomal transmembrane protein, battenin)
- TCIM (transcriptional and immune response regulator)
- ALX3 (ALX homeobox 3)
- MAN2B1 (mannosidase alpha class 2B member 1)
- CAPZB (capping actin protein of muscle Z-line subunit beta)
- ZNHIT2 (zinc finger HIT-type containing 2)
- B3GALT1 (beta-1,3-galactosyltransferase 1)
- SH3BP5 (SH3 domain binding protein 5)
- JMJD6 (jumonji domain containing 6, arginine demethylase and lysine hydroxylase)
- AMD1 (adenosylmethionine decarboxylase 1)
- AP3D1 (adaptor related protein complex 3 subunit delta 1)
- CCNB1 (cyclin B1)
- LOC1720
- AASDHPPT (aminoadipate-semialdehyde dehydrogenase-phosphopantetheinyl transferase)
- ANKRD2 (ankyrin repeat domain 2)
- AOX1 (aldehyde oxidase 1)
- GAPDH (glyceraldehyde-3-phosphate dehydrogenase)
- HFE (homeostatic iron regulator)
- RECK (reversion inducing cysteine rich protein with kazal motifs)
- GAA (alpha glucosidase)
- TSKU (tsukushi, small leucine rich proteoglycan)
- BRF2 (BRF2 general transcription factor IIIB subunit)
- ADGRE3 (adhesion G protein-coupled receptor E3)
- CXCR4 (C-X-C motif chemokine receptor 4)
- LPCAT4 (lysophosphatidylcholine acyltransferase 4)
- NUSAP1 (nucleolar and spindle associated protein 1)
- EIF3M (eukaryotic translation initiation factor 3 subunit M)
- EVI2B (ecotropic viral integration site 2B)
- OXA1L (OXA1L mitochondrial inner membrane insertase)
- ZNF79 (zinc finger protein 79)
- AIMP2 (aminoacyl tRNA synthetase complex interacting multifunctional protein 2)
- BCAT2 (branched chain amino acid transaminase 2)
- MYO1F (myosin IF)
- ACVR1 (activin A receptor type 1)
- GET1 (guided entry of tail-anchored proteins factor 1)
- CYFIP2 (cytoplasmic FMR1 interacting protein 2)
- CRYZ (crystallin zeta)
- JPT2 (Jupiter microtubule associated homolog 2)
- NUS1P3 (NUS1 pseudogene 3)
- ZNF232 (zinc finger protein 232)
- HHLA1 (HHLA1 neighbor of OC90)
- CETN3 (centrin 3)
- ATP2A3 (ATPase sarcoplasmic/endoplasmic reticulum Ca2+ transporting 3)
- CALY (calcyon neuron specific vesicular protein)
- ARID5B (AT-rich interaction domain 5B)
- CDX1 (caudal type homeobox 1)
- RFX5 (regulatory factor X5)
- DHDDS (dehydrodolichyl diphosphate synthase subunit)
- ASGR1 (asialoglycoprotein receptor 1)
